28d DDAVP
Rattus norvegicus, Enrichr library TG GATES 2020

Set type: genes differentially expressed in rat or human cells and tissues after a compound
Resource: https://toxico.nibiohn.go.jp/english/

Genes (44):
Tollip Hsdl2 Acot4 Snrk Il1a G6pc2 Siglecf Rab5b Caprin1 Pak1ip1 Slc6a6 Lum Pcp4l1 Slc30a9 Krt10 Slc43a1 Ppp1r15b Fnip1 Akap1 Extl1 Tspan33 Hnf4a Slc30a1 Prpf4b Slc16a10
Slc25a15 Hmgn3 Zfp612 RPS4L St6gal1 Ccnl2 Mars1 Ubash3a Dst Ppm1k Dact2 Acadsb Gna12 Nutf2 LOC102547700 Slc6a9 LOC100910237 Itga1 Gtf3c5
